Gene set: CPC006 RMGI 6H-pp-30-11.1
Species: Homo sapiens
Database: Enrichr library LINCS L1000 Chem Pert
Set type: genes differentially expressed after treatment with a drug or compound
Resource: https://clue.io/

Up-regulated or higher (79):
- ACTN4 (actinin alpha 4)
- PPY2P (pancreatic polypeptide 2, pseudogene)
- GLO1 (glyoxalase I)
- FXR1 (FMR1 autosomal homolog 1)
- RHOV (ras homolog family member V)
- CHD5 (chromodomain helicase DNA binding protein 5)
- CGREF1 (cell growth regulator with EF-hand domain 1)
- AURKA (aurora kinase A)
- ADI1 (acireductone dioxygenase 1)
- CACNB2 (calcium voltage-gated channel auxiliary subunit beta 2)
- DSP (desmoplakin)
- ADM (adrenomedullin)
- CCL22 (C-C motif chemokine ligand 22)
- DIDO1 (death inducer-obliterator 1)
- GPRASP3 (G protein-coupled receptor associated sorting protein family member 3)
- CIB2 (calcium and integrin binding family member 2)
- AGPAT4 (1-acylglycerol-3-phosphate O-acyltransferase 4)
- B4GALT3 (beta-1,4-galactosyltransferase 3)
- CCT8L2 (chaperonin containing TCP1 subunit 8 like 2)
- CDC42SE1 (CDC42 small effector 1)
- DNAH3 (dynein axonemal heavy chain 3)
- ANXA2P2 (annexin A2 pseudogene 2)
- CHRD (chordin)
- GRK5 (G protein-coupled receptor kinase 5)
- CD8B (CD8 subunit beta)
- BTRC (beta-transducin repeat containing E3 ubiquitin protein ligase)
- AMT (aminomethyltransferase)
- PTPN6 (protein tyrosine phosphatase non-receptor type 6)
- AMDHD2 (amidohydrolase domain containing 2)
- BABAM2 (BRISC and BRCA1 A complex member 2)
- DENR (density regulated re-initiation and release factor)
- ABCC6 (ATP binding cassette subfamily C member 6)
- ERG28 (ergosterol biosynthesis 28 homolog)
- ESR1 (estrogen receptor 1)
- ATP2A3 (ATPase sarcoplasmic/endoplasmic reticulum Ca2+ transporting 3)
- DPT (dermatopontin)
- CENPN (centromere protein N)
- CTSB (cathepsin B)
- STX1A (syntaxin 1A)
- GCAT (glycine C-acetyltransferase)
- FAM120A (family with sequence similarity 120 member A)
- COPS8 (COP9 signalosome subunit 8)
- ATP6AP2 (ATPase H+ transporting accessory protein 2)
- GPATCH8 (G-patch domain containing 8)
- DDX60 (DExD/H-box helicase 60)
- CD33 (CD33 molecule)
- COQ8A (coenzyme Q8A)
- BTF3 (basic transcription factor 3)
- GFPT1 (glutamine--fructose-6-phosphate transaminase 1)
- EBP (EBP cholestenol delta-isomerase)
- PODNL1 (podocan like 1)
- SSBP2 (single stranded DNA binding protein 2)
- PCK2 (phosphoenolpyruvate carboxykinase 2, mitochondrial)
- DHRS12 (dehydrogenase/reductase 12)
- CLDN18 (claudin 18)
- ITFG1 (integrin alpha FG-GAP repeat containing 1)
- DRD1 (dopamine receptor D1)
- BRME1 (break repair meiotic recombinase recruitment factor 1)
- AMZ2 (archaelysin family metallopeptidase 2)
- GLUD2 (glutamate dehydrogenase 2)
- EIF4B (eukaryotic translation initiation factor 4B)
- CHD3 (chromodomain helicase DNA binding protein 3)
- DKK3 (dickkopf Wnt signaling pathway inhibitor 3)
- DHX9 (DExH-box helicase 9)
- ELK4 (ETS transcription factor ELK4)
- ARID3B (AT-rich interaction domain 3B)
- ARAP2 (ArfGAP with RhoGAP domain, ankyrin repeat and PH domain 2)
- ELK1 (ETS transcription factor ELK1)
- BAHD1 (bromo adjacent homology domain containing 1)
- FUBP1 (far upstream element binding protein 1)
- EEF1D (eukaryotic translation elongation factor 1 delta)
- AAK1 (AP2 associated kinase 1)
- DNTTIP2 (deoxynucleotidyltransferase terminal interacting protein 2)
- ARMH3 (armadillo like helical domain containing 3)
- AKAP13 (A-kinase anchoring protein 13)
- GAP43 (growth associated protein 43)
- CHRNA2 (cholinergic receptor nicotinic alpha 2 subunit)
- KDSR (3-ketodihydrosphingosine reductase)
- CCZ1 (CCZ1 vacuolar protein trafficking and biogenesis associated)

Down-regulated or lower (81):
- ACOX1 (acyl-CoA oxidase 1)
- ADGRE5 (adhesion G protein-coupled receptor E5)
- ADH5 (alcohol dehydrogenase 5 (class III), chi polypeptide)
- ALDH3A2 (aldehyde dehydrogenase 3 family member A2)
- AOX1 (aldehyde oxidase 1)
- AP1M2 (adaptor related protein complex 1 subunit mu 2)
- APEH (acylaminoacyl-peptide hydrolase)
- ASGR1 (asialoglycoprotein receptor 1)
- ATOSB (atos homolog B)
- ATP5MG (ATP synthase membrane subunit g)
- ATXN1 (ataxin 1)
- ATXN2L (ataxin 2 like)
- BEX4 (brain expressed X-linked 4)
- BMP3 (bone morphogenetic protein 3)
- BSPRY (B-box and SPRY domain containing)
- CACNA1I (calcium voltage-gated channel subunit alpha1 I)
- CALM1 (calmodulin 1)
- CAPG (capping actin protein, gelsolin like)
- CD40 (CD40 molecule)
- CD44 (CD44 molecule (IN blood group))
- CDC14A (cell division cycle 14A)
- CDK5R1 (cyclin dependent kinase 5 regulatory subunit 1)
- CEP164 (centrosomal protein 164)
- CLEC7A (C-type lectin domain containing 7A)
- CNOT6 (CCR4-NOT transcription complex subunit 6)
- COCH (cochlin)
- CRIPT (CXXC repeat containing interactor of PDZ3 domain)
- CTNNAL1 (catenin alpha like 1)
- CXCR5 (C-X-C motif chemokine receptor 5)
- DIP2C (DIP2 acetate--CoA ligase C (putative))
- DSN1 (DSN1 component of MIS12 kinetochore complex)
- DTX2 (deltex E3 ubiquitin ligase 2)
- EAF2 (ELL associated factor 2)
- EIF5A (eukaryotic translation initiation factor 5A)
- ENDOU (endonuclease, poly(U) specific)
- EPS8 (EGFR pathway substrate 8, signaling adaptor)
- ERLIN1 (ER lipid raft associated 1)
- GATA1 (GATA binding protein 1)
- GM2A (ganglioside GM2 activator)
- GNG5 (G protein subunit gamma 5)
- GOLT1B (golgi transport 1B)
- HSPG2 (heparan sulfate proteoglycan 2)
- HUWE1 (HECT, UBA and WWE domain containing E3 ubiquitin protein ligase 1)
- IFNA14 (interferon alpha 14)
- IFNW1 (interferon omega 1)
- IL12A (interleukin 12A)
- ITCH (itchy E3 ubiquitin protein ligase)
- JPT2 (Jupiter microtubule associated homolog 2)
- KRT6B (keratin 6B)
- L1CAM (L1 cell adhesion molecule)
- NPAT (nuclear protein, coactivator of histone transcription)
- NPBWR2 (neuropeptides B and W receptor 2)
- NPR2 (natriuretic peptide receptor 2)
- NRF1 (nuclear respiratory factor 1)
- NRIP3 (nuclear receptor interacting protein 3)
- OR10J1 (olfactory receptor family 10 subfamily J member 1)
- OSBPL7 (oxysterol binding protein like 7)
- P2RY2 (purinergic receptor P2Y2)
- PCLAF (PCNA clamp associated factor)
- PIGF (phosphatidylinositol glycan anchor biosynthesis class F)
- PLCL2 (phospholipase C like 2)
- PMP22 (peripheral myelin protein 22)
- POU3F2 (POU class 3 homeobox 2)
- PPP1R17 (protein phosphatase 1 regulatory subunit 17)
- PPP6R1 (protein phosphatase 6 regulatory subunit 1)
- PSMB1 (proteasome 20S subunit beta 1)
- QPCTL (glutaminyl-peptide cyclotransferase like)
- RAB11FIP2 (RAB11 family interacting protein 2)
- RADX (RPA1 related single stranded DNA binding protein, X-linked)
- RENBP (renin binding protein)
- SERPINA6 (serpin family A member 6)
- SHTN1 (shootin 1)
- ST7 (suppression of tumorigenicity 7)
- SYNRG (synergin gamma)
- TALDO1 (transaldolase 1)
- TBC1D1 (TBC1 domain family member 1)
- TBPL1 (TATA-box binding protein like 1)
- TCF12 (transcription factor 12)
- TMEM109 (transmembrane protein 109)
- TUBB6 (tubulin beta 6 class V)
- ZFAND5 (zinc finger AN1-type containing 5)
